CRCGN008_HEPG2_24H:N05
Homo sapiens, Harmonizome dataset Carcinogenome Chemical Perturbation Carcinogenicity Signatures

1,1-dichloroethane 2.41 um perturbation at 24 h in HEPG2 (Carcinogenome)

Set type: small molecule perturbation
Association: gene-small molecule perturbation associations by differential expression of gene following small molecule perturbation
Measurement: gene expression by L1000 assay

Increased expression (27):
- CYCS (cytochrome c, somatic)
- AMDHD2 (amidohydrolase domain containing 2)
- P4HTM (prolyl 4-hydroxylase, transmembrane)
- CDPF1 (cysteine rich DPF motif domain containing 1)
- PLS1 (plastin 1)
- INPP4B (inositol polyphosphate-4-phosphatase type II B)
- GSTZ1 (glutathione S-transferase zeta 1)
- ZFP36 (ZFP36 zinc finger CCCH-type)
- DRAP1 (DR1 associated protein 1)
- CHN1 (chimerin 1)
- NMU (neuromedin U)
- LOC122526780 (uncharacterized LOC122526780)
- METRN (meteorin, glial cell differentiation regulator)
- TBPL1 (TATA-box binding protein like 1)
- KIF20A (kinesin family member 20A)
- CEBPD (CCAAT enhancer binding protein delta)
- STXBP1 (syntaxin binding protein 1)
- TNIP1 (TNFAIP3 interacting protein 1)
- PCDHB11 (protocadherin beta 11)
- SMARCD2 (SWI/SNF related BAF chromatin remodeling complex subunit D2)
- EPHA3 (EPH receptor A3)
- GATA2 (GATA binding protein 2)
- BIRC2 (baculoviral IAP repeat containing 2)
- PIGB (phosphatidylinositol glycan anchor biosynthesis class B)
- SLC39A14 (solute carrier family 39 member 14)
- FOS (Fos proto-oncogene, AP-1 transcription factor subunit)
- DDX42 (DEAD-box helicase 42)

Decreased expression (23):
VAT1 PCCB LOC124907782 PPP2R3C LDHD CTSD HLA-DMA CCNB2 SPAG4 AURKB SNX11 RRP12 ZNF586 RGS2 PLA2G15 PSMD2 S100A3 NRIP1 HSPA8 KHDRBS2 PDHX ARR3 SEC22A
